Organism: Mus musculus
Source: Enrichr library RNAseq Automatic GEO Signatures Mouse
Set type: genes differentially expressed between conditions of a GEO RNA-seq study

Up-regulated or higher (250):
Gm16269, Fstl1, Olfm4, Ccr3, Sparc, Syt13, Loxl2, Col8a1, Col11a1, Parm1, LHFP, Pcolce2, Fermt2, Msrb3, Larp7-ps, Pxylp1, Akr1c12, Zfp758, Gm14326, Serpinh1, Lipg, Zfp1010, Xlr3b, Akap12, Abhd3,
Samd4, Fbln5, Hspb1, Lgr6, Gja1, Lama4, Acta2, Alas1, Gm8864, Dclk1, Fbln2, Tbx15, Evc2, Sox9, Capza1-ps1, Dmtn, Phldb2, H60b, Gm10241, Gm6161, Amotl2, Fgf7, Ltbp2, Svep1, Vgll3,
Hmga2, Rpl23a-ps3, GM43738, Gm20708, Tinagl1, Lox, Aebp1, Gm14288, Cxcl14, Pcdh19, Cacna2d1, Rps3a2, Hoxc13, Gm14325, Gpx8, Smoc2, Nid1, Loxl1, Tpm1, Jam3, Hspg2, Mpdz, Irs1, Ptprg, H4c16,
Dpys, Prss23, Peg10, Zfp943, Gm4691, Lmcd1, Ehd3, Mmp8, Col20a1, Col1a2, Sycp1, Rps10-ps2, Col12a1, Adgrg2, Cd1d2, Gm14434, Adgrf5, Ecscr, Npr2, Cpe, Gm16061, Ache, Prrx1, Amotl1, Smarcd3,
Col5a2, Rnps1, Atp10d, AC132444.6, Errfi1, Gabrb3, Serpine2, Adamts1, Zfp931, Ptk7, Adgra2, Gpc4, Ms4a4a, Wdr72, H60c, Pdzd2, Gpr176, Dzip1l, Amd2, Rps12-ps19, Myh11, Gm6430, Morn4, Dpysl3, Pcdhgc5,
Sbsn, Parva, Cers4, Cemip, Bcr, Or5au1, Xlr3a, Cyp1b1, Spopl, Pdzrn3, Stfa3, Unc5b, Nectin3, Slit3, Adh7, Gm9027, Tpm2, Col3a1, Itga11, Gpr39, Bloc1s2-ps, F2r, Lsm7, Naip3, Pcdh1,
Sorbs2, Gm6969, BC100530, Apoe, Gm14421, Loxl3, Cald1, Gm10313, Ngf, Ctse, Thbs2, Cnn1, Lhfpl4, Fcor, Ets1, Nrcam, Snai2, Tnfaip1, Fkbp10, Osmr, Cstdc4, Slc39a8, Mark1, Fcnb, Pf4,
Antxr1, Zfp968-ps, Pi15, S1pr1, Dach1, Wnt11, Igfbp7, Gm15772, Rps3a3, Crlf1, Gm3508, Mxra8, Serpine1, Lamb1, Tmem47, Chst2, Cacna2d2, Gm28035, Zfp971, Cdr2l, Tead1, Npnt, Cdh2, Retnla, Rhobtb3,
Thsd7a, Il7r, Col18a1, Myl9, Gm10401, Adamts9, Prtn3, Bgn, Fgf2, Gpc6, Ltbp1, Rpl34-ps1, Fstl3, Cthrc1, Ghr, Cd248, Ank3, Mnd1, Ccn2, Ptpn14, Col6a4, Col4a1, Gm10291, Pappa, Actg2,
Gm14305, Fat1, Ehd2, Snai1, Gm8894, Gm14295, Vsig4, Rps2, Zfp213, Ptprk, Mmp3, Aif1l, Pawr, Grem1, Ddah1, Ccn1, Steap2, Gm8927, 2210418O10Rik, Gm11977, Kirrel1, Tagln, Gm10557, Ebf1, Slc35g2

Down-regulated or lower (250):
9230104M06Rik, Abca3, Ace, Acvrl1, Adam23, Afmid, Aipl1, Aldoc, Anxa9, Asb2, Asgr2, Atp6v0a2, AW549877, AW822252, B3galt2, B3gnt3, Bcam, Bend6, Bex6, Bmp2k, C920009B18Rik, Cadm1, Camk2b, Capn11, Cbln1,
Ccdc85a, Ccl17, Ccr5, Cd300c, Cd6, Cd81, Cdk2ap1rt, Cdk5rap1, Cfap126, Clec1b, Clec2l, Clec9a, Col6a6, Cox6b2, Cox7a2l, Cpt1b, Crip1, Cyb561, Cyp2ab1, Cyp2r1, Cyp51, Dmrta2, Dnah10, Dpp4, Drc10,
Dscam, Dynlt2a2, Eci3, Eef1a2, Emb, Epb41l3, Ephx1, Erdr1x, F13a1, F2rl2, F7, Fam131b, Fam221b, Fbxo47, Fcgrt, Fcrl2, Ffar4, Fkbp1b, Flt1, Fmo1, Fndc5, Gabra4, Galnt3, Gapdh-ps16, Glb1,
Gm10335, Gm10642, Gm10709, Gm11560, Gm11914, Gm12017, Gm12033, Gm12424, Gm13241, Gm13315, Gm13341, Gm13690, Gm13831, Gm13841, Gm14173, Gm14226, Gm15421, GM15440, Gm16867, Gm17799, Gm2011, Gm20482, Gm20547, Gm28437, Gm3362,
Gm37009, Gm4724, Gm5345, Gm5421, Gm5559, Gm5564, Gm6741, Gm6916, Gm7381, Gm8113, Gm8116, Gm8210, Gm8520, Gm8719, Gm9242, Gm9816, Gm9847, GM9864, Gprc5c, Grid1, Gsto1, Haao, Hcfc1r1, Hebp2, Hepacam2,
Hgfac, Higd2a, Hmga1b, Hook1, Hpn, Hs3st3b1, Hsd17b7, Idi1, Igf2bp3, Igflr1, Il33, Insig1, Itgae, Itpa-ps1, Itpr3, Jcad, Kcp, Lars2, Lsp1, Lsr, Mcoln1, Mcub, Med13l, Meis3, Mfsd6,
Miga1, Mlh1, Mst1, Mtfr2, Mtrex, Myo15a, Myo6, Naga, Naip5, Nap1l2, Nherf2, Nlrp1b, Nme3, Arc, Noxo1, Npffr1, Ear2, Nsmf, Ocstamp, Otof, Ovol2, Pdcd1lg2, Pdlim1, Pgk1-rs7, Phactr2,
Phyhd1, Pin4-ps, Pla2g12a, Plbd1, Plcl1, Plekhg1, Pltp, Pnkd, Ppm1j, Ppp1r26, Prkd3, Prr5l, Ptprn, Qpct, Radil, Rasgrp3, Rbm8a2, Rgs7bp, Rnase6, Rnps1-ps, Rpl17-ps4, Rpl19-ps1, Rpl30-ps3, Rpl34, Rpl9-ps4,
Rps12-ps5, Rps2-ps10, Rps2-ps6, Rps4l, Rtl8c, S100a11, Samtor, Saxo4, Scd1, Sdccag8, Septin3, Sgip1, Siglecf, Slamf9, Slc15a2, Slc17a8, Slc25a1, Slc52a3, Slc9a2, Slco1a6, Smagp, Snx15, Spib, Spink2, Steap3,
Stk39, Styx, Syt7, Tafa3, Telo2, Tgfbi, Tlr11, Tm7sf2, Tmem198, Tmem229b-ps, Tmem238, Tnfsf18, Tnni2, Tnni3, Trib1, Trim72, Ugt1a1, Unc5a, Vat1l, Wdpcp, Wdr62, Xlr4c, Zbtb46, Zfp945, Zfp968

Gene set: Comprehensive Patterns Batf2 Bmmφ GSE81724 1
Study: GSE81724
